Organism: Homo sapiens
Source: Harmonizome dataset CM4AI KOLF21J CRISPRi Gene Perturbation Atlas
Set type: gene perturbation
Association: gene-gene perturbation associations by differential expression of gene A following perturbation of gene B
Measurement: gene expression by RNA-seq

Increased expression (196):
H2BW2, SMLR1, CST1, PLA1A, ASPA, PDZRN4, SLC5A8, LPA, WNT9B, ADAMDEC1, ANXA8, MSX2, SCNN1B, SPI1, CDH10, MPIG6B, DES, PLAAT4, RPS21-DT, ABCA10, ZNF467, CASP4, GRXCR2, KRT20, SLC5A1,
COLEC10, PGBDF, GPR55, CELF3, SLC26A4, SLC26A1, SERPINA11, ADGRE3, RRAD, LCN15, KCNE4, PSCA, OR7A17, B3GNT8, CPB1, LGI3, S100A1, AVPR2, SLC5A11, APLN, GSTM5, UCP1, PLCH2, LRG1, RSPO1,
RSPO3, GPR22, PTK6, UCN, GPR85, ASIC4, TMEM40, PAPOLB, ADRB3, ACKR5, IQCF3, FOXN4, PROP1, GIPC3, H1-6, RTL5, SERTM2, MDFIC2, NOTCH2NLB, RAB4A-AS1, TIMD4, TARM1, CELA2A, CLEC12A, SELPLG,
SRMS, TMPRSS11A, PIGZ, ACR, RAET1E, ELAVL4, LIPC, ACTL10, CDX2, ANXA10, APOBEC1, CFAP45, SEMA3G, CREB3L3, SPEGNB, KCNN4, CABP7, SIRPG, PLA2G12B, MAGEB17, WDFY4, SUN5, ACKR1, GLT6D1, LRRC74A,
GCM1, GCM2, SIGLEC16, SULT1C3, TEX12, FBXO47, EDN1, ISL1, ODF1, MAB21L1, COMP, CPA2, COL17A1, MUC13, SLC6A12, PRM1, LCN1, CER1, HSD17B13, THBD, PIK3R6, RTN4RL1, PASD1, CD226, AREG,
EFCAB9, NPR3, TPH1, FAIM2, IL26, EVPL, HPGDS, CHST5, RPEL1, MPO, BHMT2, ASCL1, FOXG1, FLRT3, SLCO1C1, DEFB135, LHB, XCR1, TBC1D21, RNF148, PF4V1, MMP13, SLC22A6, FKBP6, SUMO1,
IQGAP2, CFAP90, EGFLAM, CLDN4, COX7C, NTS, COPS4, RPS3A, MCM3AP, KLHDC8A, GPR63, NBPF8, SERF1A, LAMP5, BMX, HSPB6, ZNF3, NPM1, RAD23A, NUCB2, LIX1L, ARRB2, COLEC11, EFNB2, SETD3,
NFKB1, MIEN1, KATNBL1, UPB1, NUDT16, HEYL, AKAP9, CYP3A43, ERCC3, ST8SIA2, IGBP1, BRCA2, UQCRH, RAB32, RGS7, ART5, SFPQ, SPAG5, RLIG1, SNRK, RO60

Decreased expression (97):
- H4C11 (H4 clustered histone 11)
- F11 (coagulation factor XI)
- FAM167B (family with sequence similarity 167 member B)
- ADRA2A (adrenoceptor alpha 2A)
- GFI1B (growth factor independent 1B transcriptional repressor)
- KRT17 (keratin 17)
- ABCG8 (ATP binding cassette subfamily G member 8)
- MCHR1 (melanin concentrating hormone receptor 1)
- ANXA1 (annexin A1)
- CIROZ (ciliated left-right organizer protein containing ZP-N domains)
- SPINT4 (serine peptidase inhibitor, Kunitz type 4)
- SYNDIG1 (synapse differentiation inducing 1)
- TSHZ1 (teashirt zinc finger homeobox 1)
- LRRC61 (leucine rich repeat containing 61)
- LRRIQ1 (leucine rich repeats and IQ motif containing 1)
- SLC6A1 (solute carrier family 6 member 1)
- RGPD1 (RANBP2 like and GRIP domain containing 1)
- SLC46A3 (solute carrier family 46 member 3)
- FAM221B (family with sequence similarity 221 member B)
- C11orf86 (chromosome 11 open reading frame 86)
- ELFN2 (extracellular leucine rich repeat and fibronectin type III domain containing 2)
- RRH (retinal pigment epithelium-derived rhodopsin homolog)
- CISH (cytokine inducible SH2 containing protein)
- ENTPD3 (ectonucleoside triphosphate diphosphohydrolase 3)
- IFT70A (intraflagellar transport 70A)
- PCDHGA5 (protocadherin gamma subfamily A, 5)
- P2RY13 (purinergic receptor P2Y13)
- KLK5 (kallikrein related peptidase 5)
- TSLP (thymic stromal lymphopoietin)
- RSPH10B2 (radial spoke head 10 homolog B2)
- DHFR2 (dihydrofolate reductase 2)
- GLMN (glomulin)
- GABRA5 (gamma-aminobutyric acid type A receptor subunit alpha5)
- SMN1 (survival of motor neuron 1, telomeric)
- CMTM3 (CKLF like MARVEL transmembrane domain containing 3)
- MEIOC (meiosis specific with coiled-coil domain)
- ABCD4 (ATP binding cassette subfamily D member 4)
- CCR5AS (CCR5 antisense RNA)
- ZC3H11A (zinc finger CCCH-type containing 11A)
- CCDC60 (coiled-coil domain containing 60)
- ZNF76 (zinc finger protein 76)
- SLC19A2 (solute carrier family 19 member 2)
- AGER (advanced glycosylation end-product specific receptor)
- ZNF286A (zinc finger protein 286A)
- NPHP3 (nephrocystin 3)
- UBE2L6 (ubiquitin conjugating enzyme E2 L6)
- TBC1D31 (TBC1 domain family member 31)
- SHTN1 (shootin 1)
- CACNA1F (calcium voltage-gated channel subunit alpha1 F)
- TTLL13 (tubulin tyrosine ligase like 13)
- DPH1 (diphthamide biosynthesis 1)
- NCAN (neurocan)
- SLC12A1 (solute carrier family 12 member 1)
- LIF (LIF interleukin 6 family cytokine)
- CACNA2D3 (calcium voltage-gated channel auxiliary subunit alpha2delta 3)
- ATP10A (ATPase phospholipid transporting 10A (putative))
- PUM2 (pumilio RNA binding family member 2)
- TRPV3 (transient receptor potential cation channel subfamily V member 3)
- CCDC62 (coiled-coil domain containing 62)
- LMNTD2 (lamin tail domain containing 2)
- SYCE3 (synaptonemal complex central element protein 3)
- MPHOSPH10 (M-phase phosphoprotein 10)
- PPP1R3C (protein phosphatase 1 regulatory subunit 3C)
- CGNL1 (cingulin like 1)
- PSORS1C2 (psoriasis susceptibility 1 candidate 2)
- HCN2 (hyperpolarization activated cyclic nucleotide gated potassium and sodium channel 2)
- FAM178B (family with sequence similarity 178 member B)
- IL15RA (interleukin 15 receptor subunit alpha)
- ODAD1 (outer dynein arm docking complex subunit 1)
- NFE2 (nuclear factor, erythroid 2)
- CCDC196 (coiled-coil domain containing 196)
- RABGAP1L (RAB GTPase activating protein 1 like)
- PDZRN3 (PDZ domain containing ring finger 3)
- PDIA4 (protein disulfide isomerase family A member 4)
- TMEM186 (transmembrane protein 186)
- TMEM214 (transmembrane protein 214)
- NNAT (neuronatin)
- PKHD1 (PKHD1 ciliary IPT domain containing fibrocystin/polyductin)
- PCYT2 (phosphate cytidylyltransferase 2, ethanolamine)
- BMAL1 (basic helix-loop-helix ARNT like 1)
- PORCN (porcupine O-acyltransferase)
- FADS2 (fatty acid desaturase 2)
- USP34 (ubiquitin specific peptidase 34)
- ANKRD61 (ankyrin repeat domain 61)
- OGFRL1 (opioid growth factor receptor like 1)
- PRPSAP1 (phosphoribosyl pyrophosphate synthetase associated protein 1)
- CA11 (carbonic anhydrase 11 (inactive))
- PPP6C (protein phosphatase 6 catalytic subunit)
- UGCG (UDP-glucose ceramide glucosyltransferase)
- KCNQ3 (potassium voltage-gated channel subfamily Q member 3)
- CCNG2 (cyclin G2)
- FTO (FTO alpha-ketoglutarate dependent dioxygenase)
- ZNF770 (zinc finger protein 770)
- KIAA0513 (KIAA0513)
- B4GALNT4 (beta-1,4-N-acetyl-galactosaminyltransferase 4)
- TBL3 (transducin beta like 3)
- NCAPD3 (non-SMC condensin II complex subunit D3)

Set: AP1G2
adaptor-related protein complex 1, gamma 2 subunit. Adaptins are important components of clathrin-coated vesicles transporting ligand-receptor complexes from the plasma membrane or from the trans-Golgi network to lysosomes. The adaptin family of proteins is compsed of four classes of molecules named alpha, beta-, beta prime- and gamma- adaptins. Adaptins, together with medium and small subunits, form a heterotetrameric complex called an adaptor, whose role is to promote the formation of clathrin-coated pits and vesicles. The protein encoded by this gene is a gamma-adaptin protein and it belongs to the adaptor complexes large subunits family. This protein along with the complex is thought to function at some trafficking step in the complex pathways between the trans-Golgi network and the cell surface. Several alternatively spliced transcript variants of this gene exist, but their full-length nature is not known. [provided by RefSeq, Aug 2013] (NCBI Entrez Gene Database, 8906)
